Organism: Homo sapiens
Source: Enrichr library LINCS L1000 Chem Pert
Set type: genes differentially expressed after treatment with a drug or compound
Resource: https://clue.io/

Up-regulated or higher (31):
- PLEKHH3 (pleckstrin homology, MyTH4 and FERM domain containing H3)
- SH3BP5 (SH3 domain binding protein 5)
- AK2 (adenylate kinase 2)
- EDA2R (ectodysplasin A2 receptor)
- TFDP1 (transcription factor Dp-1)
- PTPN21 (protein tyrosine phosphatase non-receptor type 21)
- FSD1 (fibronectin type III and SPRY domain containing 1)
- PRUNE1 (prune exopolyphosphatase 1)
- ANKRD27 (ankyrin repeat domain 27)
- EDRF1 (erythroid differentiation regulatory factor 1)
- AFM (afamin)
- CHRNA4 (cholinergic receptor nicotinic alpha 4 subunit)
- GDPD5 (glycerophosphodiester phosphodiesterase domain containing 5)
- PPP1R14B (protein phosphatase 1 regulatory inhibitor subunit 14B)
- EPHA3 (EPH receptor A3)
- PIGB (phosphatidylinositol glycan anchor biosynthesis class B)
- CORO1A (coronin 1A)
- RPN1 (ribophorin I)
- DICER1 (dicer 1, ribonuclease III)
- CTBP2 (C-terminal binding protein 2)
- CLN8 (CLN8 transmembrane ER and ERGIC protein)
- OXCT1 (3-oxoacid CoA-transferase 1)
- CHRNG (cholinergic receptor nicotinic gamma subunit)
- NPR1 (natriuretic peptide receptor 1)
- CXCR5 (C-X-C motif chemokine receptor 5)
- HROB (homologous recombination factor with OB-fold)
- GPATCH3 (G-patch domain containing 3)
- ISL1 (ISL LIM homeobox 1)
- MAP2K3 (mitogen-activated protein kinase kinase 3)
- GNAI3 (G protein subunit alpha i3)
- SOX11 (SRY-box transcription factor 11)

Down-regulated or lower (22):
ADAMTS7 EN1 DPT FLJ42627 CD6 IL16 ACO2 GLRX AURKA CYTH1 EPRS1 ARID5B ARHGAP35 AKTIP ARHGAP33 CALY CDKN2D HEATR1 BMAL1 AKT1 APRT SMNDC1

Gene set: CPC006 HCC515 24H-cyt997-1.0
